Organism: Homo sapiens
Source: Enrichr library LINCS L1000 Chem Pert
Set type: genes differentially expressed after treatment with a drug or compound
Resource: https://clue.io/

Up-regulated or higher (84):
- KCNK5 (potassium two pore domain channel subfamily K member 5)
- EP300 (EP300 lysine acetyltransferase)
- HEBP1 (heme binding protein 1)
- HEMK1 (HemK methyltransferase 1, mitochondrial release factors N(5)-glutamine)
- ADCY2 (adenylate cyclase 2)
- P4HTM (prolyl 4-hydroxylase, transmembrane)
- RHOV (ras homolog family member V)
- BIN3-IT1 (BIN3 intronic transcript 1)
- GRID2 (glutamate ionotropic receptor delta type subunit 2)
- CA4 (carbonic anhydrase 4)
- SLC5A6 (solute carrier family 5 member 6)
- NOSIP (nitric oxide synthase interacting protein)
- PTK2B (protein tyrosine kinase 2 beta)
- CLN3 (CLN3 lysosomal/endosomal transmembrane protein, battenin)
- CROCC (ciliary rootlet coiled-coil, rootletin)
- ERGIC3 (ERGIC and golgi 3)
- HOMER2 (homer scaffold protein 2)
- DPYSL3 (dihydropyrimidinase like 3)
- EDEM3 (ER degradation enhancing alpha-mannosidase like protein 3)
- RAC2 (Rac family small GTPase 2)
- GRIK2 (glutamate ionotropic receptor kainate type subunit 2)
- ENC1 (ectodermal-neural cortex 1)
- ELAVL2 (ELAV like RNA binding protein 2)
- ATG9A (autophagy related 9A)
- HTATSF1 (HIV-1 Tat specific factor 1)
- CREB1 (cAMP responsive element binding protein 1)
- DERA (deoxyribose-phosphate aldolase)
- DDX10 (DEAD-box helicase 10)
- ADAM11 (ADAM metallopeptidase domain 11)
- RBM15B (RNA binding motif protein 15B)
- GPR22 (G protein-coupled receptor 22)
- CASP6 (caspase 6)
- GSTA3 (glutathione S-transferase alpha 3)
- CD84 (CD84 molecule)
- JPT2 (Jupiter microtubule associated homolog 2)
- FOXO1 (forkhead box O1)
- EIF4E2 (eukaryotic translation initiation factor 4E family member 2)
- UBQLN2 (ubiquilin 2)
- PNMA2 (PNMA family member 2)
- HLTF (helicase like transcription factor)
- HAS1 (hyaluronan synthase 1)
- ANP32A (acidic nuclear phosphoprotein 32 family member A)
- CASKIN2 (CASK interacting protein 2)
- CCHCR1 (coiled-coil alpha-helical rod protein 1)
- ASRGL1 (asparaginase and isoaspartyl peptidase 1)
- ASXL2 (ASXL transcriptional regulator 2)
- CCND3 (cyclin D3)
- ARPC2 (actin related protein 2/3 complex subunit 2)
- DEPDC5 (DEP domain containing 5, GATOR1 subcomplex subunit)
- CDHR1 (cadherin related family member 1)
- HNF4G (hepatocyte nuclear factor 4 gamma)
- B9D2 (B9 domain containing 2)
- DNASE1L1 (deoxyribonuclease 1 like 1)
- APOE (apolipoprotein E)
- HLF (HLF transcription factor, PAR bZIP family member)
- NR3C1 (nuclear receptor subfamily 3 group C member 1)
- SYNGR3 (synaptogyrin 3)
- AASS (aminoadipate-semialdehyde synthase)
- LOXL1 (lysyl oxidase like 1)
- ARL4A (ARF like GTPase 4A)
- FAIM (Fas apoptotic inhibitory molecule)
- TBC1D1 (TBC1 domain family member 1)
- USP14 (ubiquitin specific peptidase 14)
- ASB4 (ankyrin repeat and SOCS box containing 4)
- KIF5C (kinesin family member 5C)
- DDIT4 (DNA damage inducible transcript 4)
- ATP11A (ATPase phospholipid transporting 11A)
- UBE2C (ubiquitin conjugating enzyme E2 C)
- SORBS3 (sorbin and SH3 domain containing 3)
- ACO2 (aconitase 2)
- SH3BP5 (SH3 domain binding protein 5)
- ZNF83 (zinc finger protein 83)
- HDAC6 (histone deacetylase 6)
- STXBP1 (syntaxin binding protein 1)
- TOMM70 (translocase of outer mitochondrial membrane 70)
- AP2S1 (adaptor related protein complex 2 subunit sigma 1)
- HDC (histidine decarboxylase)
- BNC2 (basonuclin zinc finger protein 2)
- HSD17B11 (hydroxysteroid 17-beta dehydrogenase 11)
- AAK1 (AP2 associated kinase 1)
- PKP3 (plakophilin 3)
- DNAI2 (dynein axonemal intermediate chain 2)
- ALDOB (aldolase, fructose-bisphosphate B)
- AMDHD2 (amidohydrolase domain containing 2)

Down-regulated or lower (51):
- ABCC8 (ATP binding cassette subfamily C member 8)
- ACRV1 (acrosomal vesicle protein 1)
- ACVR1B (activin A receptor type 1B)
- AKTIP (AKT interacting protein)
- AMOT (angiomotin)
- ANK2 (ankyrin 2)
- ASB1 (ankyrin repeat and SOCS box containing 1)
- ASCL1 (achaete-scute family bHLH transcription factor 1)
- ATOSB (atos homolog B)
- ATP9A (ATPase phospholipid transporting 9A)
- ATXN10 (ataxin 10)
- B3GNT3 (UDP-GlcNAc:betaGal beta-1,3-N-acetylglucosaminyltransferase 3)
- BLOC1S1 (biogenesis of lysosomal organelles complex 1 subunit 1)
- BTN3A1 (butyrophilin subfamily 3 member A1)
- C1orf56 (chromosome 1 open reading frame 56)
- CAPNS1 (calpain small subunit 1)
- CD47 (CD47 molecule)
- CD7 (CD7 molecule)
- CDK10 (cyclin dependent kinase 10)
- CDKL3 (cyclin dependent kinase like 3)
- CEP57 (centrosomal protein 57)
- CLCNKB (chloride voltage-gated channel Kb)
- CLN3 (CLN3 lysosomal/endosomal transmembrane protein, battenin)
- CLOCK (clock circadian regulator)
- COPB2 (coat protein complex I subunit beta 2)
- COPS7B (COP9 signalosome subunit 7B)
- CRYZ (crystallin zeta)
- DAXX (death domain associated protein)
- DDR2 (discoidin domain receptor tyrosine kinase 2)
- DLEC1 (DLEC1 cilia and flagella associated protein)
- ECEL1 (endothelin converting enzyme like 1)
- EGFR (epidermal growth factor receptor)
- EPB41L1 (erythrocyte membrane protein band 4.1 like 1)
- HAT1 (histone acetyltransferase 1)
- HESX1 (HESX homeobox 1)
- ICE1 (interactor of little elongation complex ELL subunit 1)
- IGF2R (insulin like growth factor 2 receptor)
- IGFALS (insulin like growth factor binding protein acid labile subunit)
- ILK (integrin linked kinase)
- IPPK (inositol-pentakisphosphate 2-kinase)
- ISL1 (ISL LIM homeobox 1)
- KIF17 (kinesin family member 17)
- KIR3DX1 (killer cell immunoglobulin like receptor, three Ig domains X1 (pseudogene))
- LAIR1 (leukocyte associated immunoglobulin like receptor 1)
- MKNK1 (MAPK interacting serine/threonine kinase 1)
- MYL9 (myosin light chain 9)
- OXCT1 (3-oxoacid CoA-transferase 1)
- PIGF (phosphatidylinositol glycan anchor biosynthesis class F)
- PPP2R5D (protein phosphatase 2 regulatory subunit B'delta)
- SHTN1 (shootin 1)
- TDRD3 (tudor domain containing 3)

Set: CPC014 HEPG2 6H-st4062971-10.0
